# KDELR3

Organism: Homo sapiens
Source: Harmonizome dataset LINCS L1000 CMAP CRISPR Knockout Consensus Signatures
Set type: gene perturbation
Association: gene-gene associations by differential expression of gene A following perturbation of gene B
Measurement: gene expression by L1000 assay

KDEL (Lys-Asp-Glu-Leu) endoplasmic reticulum protein retention receptor 3. This gene encodes a member of the KDEL endoplasmic reticulum protein retention receptor family. Retention of resident soluble proteins in the lumen of the endoplasmic reticulum (ER) is achieved in both yeast and animal cells by their continual retrieval from the cis-Golgi, or a pre-Golgi compartment. Sorting of these proteins is dependent on a C-terminal tetrapeptide signal, usually lys-asp-glu-leu (KDEL) in animal cells, and his-asp-glu-leu (HDEL) in S. cerevisiae. This process is mediated by a receptor that recognizes, and binds the tetrapeptide-containing protein, and returns it to the ER. In yeast, the sorting receptor encoded by a single gene, ERD2, is a seven-transmembrane protein. Unlike yeast, several human homologs of the ERD2 gene, constituting the KDEL receptor gene family, have been described. KDELR3 was the third member of the family to be identified. Alternate splicing results in multiple transcript variants. [provided by RefSeq, Jul 2013] (NCBI Entrez Gene Database, 11015)

Increased expression (249):
KRT7, CFB, JCHAIN, TNNT1, RHOBTB3, STXBP2, S100A9, AKAP8, S100A8, FTH1, NEAT1, HSPA1A, PMP22, CRYAB, ADAMTS1, GADD45A, C1QA, CXCL11, AMIGO2, GBP1, BSG, RRS1, GPNMB, CXCL10, UCP2,
H2BC12, IDO1, C1QB, CXCL9, CD14, SLC38A1, SNAI2, SERPINB2, MAP7, MAGEA3, KRT18, SIK1, ASNS, BTG2, GREM1, SGK1, TXLNA, KRT17, TIMM22, NRCAM, LCN2, AKR1B1, MET, EEF1A2, RIN2,
PODXL, MIR22HG, CHGB, TUFT1, NUPR1, ZNF395, RTN2, CD163, FN1, CXCL13, KRT19, PLAAT3, H2AC6, ASS1, DNAJC6, H1-2, PGGHG, COL15A1, PEG10, IL1B, MXRA5, DAB2, STC1, FNDC3B, BASP1,
IL6, HMOX1, GPRC5B, BEX4, H2BC5, PHACTR2, ADCY9, MAF, TOB1, ZBED2, HSPA6, EPS8L2, PLXNB2, RCAN2, CTSZ, TNS3, KLF5, SPP1, CX3CR1, MBOAT2, WARS1, KCTD14, TCIRG1, PLXNC1, NCOA2,
RNF19B, MAN1C1, ARHGEF18, MINK1, GALNT3, IL32, PDZK1IP1, SAMSN1, PARP12, LIMCH1, C3, ARHGEF3, TLK2, MARCKS, PHLDA2, TGFB1, HMGN3, KRAS, CD55, QPRT, TLE5, SSH3, RASA4, TAX1BP3, EPB41L3,
SMAD7, SUSD6, MUC5B, GBP2, DOCK9, GRIA2, CTSL, PTGS2, SOWAHC, FKBP11, RNF6, CRISP3, NUAK1, DDX3X, PRDX2, MS4A4A, SEL1L3, UPP1, CADM1, FZD2, EGR1, PLAT, CLU, BTG1, OGT,
SQSTM1, SLC14A1, TSPAN12, NXN, ALOX5AP, PLK2, TNFSF13, SPINK1, SLC30A1, TM4SF1, IL10RA, CHD7, MYLIP, ATP2A2, TNFRSF25, VPS13B, CEACAM7, PARP8, ARNT2, SCGB2A1, CDK5RAP3, NPC1, ADAMDEC1, RND3, CCNG2,
OSBPL10, BTN3A3, PLAAT4, COL4A5, ADM, GPX3, INSM1, MAPK6, FCGR2A, FOSB, STC2, PLD3, TLN1, PSCA, PFKM, SERPINA1, TMEM158, GZMB, ZEB2, PGBD5, RAP1GAP2, NOTCH1, JMJD6, MYC, PDZRN3,
CKM, AP3D1, ABCC10, IFRD1, AKAP8L, PTPRK, ELF4, INPPL1, MICB, GSDMB, S100P, WASL, PLXNA2, TUBA4A, EHF, STUB1, TUBB6, MCOLN1, HTRA1, SST, PPFIA1, DENND1B, SLC39A4, DOCK4, EFHD2,
CASP10, DUSP5, NCOA1, PDGFC, ADAM10, SPINT1, PLCL2, SPATA20, AIM2, PSAP, GRINA, CDCP1, TPCN1, KDELR3, SOD2, NT5E, HERPUD1, COL16A1, ATP2A3, CITED2, HK2, S100A4, CAMTA2, CXCL5

Decreased expression (250):
PRPF4, ALCAM, STEAP1, ALDH2, CYB5A, RRAGA, KRT1, NFATC3, BSPRY, HOPX, NRN1, SSBP2, C7, TYRP1, IMPA2, KIF20A, HOXC6, KRT2, IMPDH2, PGAM1, OXA1L, LORICRIN, UCHL1, ADH1B, POLE2,
IGFBP4, LY6D, IGFBP2, ESD, ARID4A, GRAMD1C, HSD11B1, CDCA4, HAL, POLE3, DNTT, FAM162A, TXN, PCCA, C1orf54, WASHC4, SOX11, CPVL, GRB14, CEP15, TGFBR2, FGFR1, SERPINB4, GNAI1, CENPF,
SLC5A6, KLK6, JPT2, SELL, ADGRG2, DLGAP5, DSG1, CLEC11A, OPHN1, PWP1, HAUS4, PON3, SFTPA2, GAL, SMAGP, SRPX, GARS1, CYTL1, RBMX, TSPYL5, OCRL, ADK, BPIFA1, CALML5, ASPM,
AKAP12, ACAT2, TCF7, HSDL2, GTPBP8, MOXD1, ARG1, SORD, DSC1, SFTPC, DCXR, SHCBP1, BCL11A, ELOVL2, FMO3, EPRS1, PTGER3, BANK1, ASH2L, FABP5, TPX2, RPA3, GINS2, NHS, TIMM8B,
TMSB15A, BARD1, ATP2B4, HPF1, SERPINB3, NPY, CDC20, CXCL12, SKIC8, ITM2A, LTA4H, DMTF1, NCAPD3, CENPE, BIRC5, NR2F2, AK4, GSTA4, PRKCQ, F2RL1, ARPC5, CDSN, DPH5, NUSAP1, CNIH1,
SRPX2, ACP6, MIPEP, NQO2, GSTO1, EMP2, CD1C, LGALS13, GLO1, AQP4, NDUFB6, DNAJC9, TSPAN8, ADORA2B, CDKN3, ABCB4, HOXB6, FA2H, SLC25A15, CYP2B6, NUDT11, GEMIN2, SLC27A5, NEK2, SCML2,
CETN2, MLF1, RAPGEF5, UNC13B, LSM5, WASHC3, MRPS16, HLA-DOB, REEP1, ATP1A1, GYPC, CA9, TP53TG1, PLSCR4, TESC, CR2, TARBP1, CARHSP1, NIT2, FCMR, RPN2, ALAD, STOML2, DAAM1, GLB1L2,
NEBL, GGH, EFNB2, EGLN3, TFPI, UGCG, TUBB2A, UGT2B28, NDUFB1, CPOX, RHOA, SEC61B, ADH1C, EIF4EBP1, SCD5, SLC25A14, RLN2, NME4, GPSM2, SPA17, GLDC, ARL6IP1, GLOD4, TEX30, COX15,
SULT1B1, RPS6KA1, HSD17B4, NUP85, ASF1B, APMAP, CPB2, GREB1, TAGLN2, IFT46, B4GALT6, ITGB3, ADRA2A, TIMM9, ABITRAM, ALDH7A1, ENO1, CYP2E1, CD1A, ATP5MC2, EHHADH, SPINK5, FLRT3, RLIG1, RUFY3,
NAP1L1, THYN1, NTS, AMACR, MAOB, APOD, GPC3, DDX50, SLC25A5, GUCY1B1, ANXA6, KRT10, RLN1, RPL35, DEFB1, HYAL1, ABHD10, MTARC2, SLC35A5, CD52, SLC35E3, RPS9, LAMP3, DDX11, HBB

Link: https://ncbi.nlm.nih.gov/gene/11015
